Procainamide (hydrochloride)_SNU-1
Homo sapiens, Harmonizome dataset Tahoe Therapeutics Tahoe 100M Perturbation Atlas

Procainamide (hydrochloride) perturbation in SNU-1 cell line (Tahoe Therapeutics)

Set type: drug perturbation
Association: gene-drug perturbation associations by differential expression of gene following drug perturbation
Measurement: gene expression by RNA-seq

Increased expression (100):
GOLGA4, HSP90AB1, ADAM10, HSPA5, ZEB1, TXNIP, ZNF292, ERO1A, NAMPT, CAMTA1, HSP90B1, SSBP2, KDM3A, ITGB1, HNRNPU, RBM39, RNF145, NFAT5, QKI, PNISR, FLNB, EVI5, PYGB, GBE1, CACNB4,
PTMA, TMSB4X, RPS2, NBAS, BNIP3, DSCAM, NPM1, EZR, VMP1, EML4, NFIA, SLMAP, ENO1, SOX6, PGK1, MXI1, CALM2, JMJD1C, EGLN1, TPT1, PDE4B, MINDY2, KMT2E, NAP1L1, P4HA1,
XPO1, KDM6A, CAMKMT, CTNNA1, PPP2R2A, SET, FXR1, YEATS2, RPS8, CDC73, CNOT6L, H1-4, DENND1A, TMF1, PPP2R5E, RHOA, BNIP3L, AHNAK, UBA6, OGA, SYNCRIP, RTN4, COPB1, SBF2, LPP,
PTBP2, USP3, TMEM41B, NCOR1, EEF1A1, BMP2K, YWHAE, WAC, MEF2A, CRIM1, AP2B1, DIAPH3, RPS12, FAR1, TRPM7, EFNA5, PTK2, ABHD12, ELOVL5, GSK3B, HSPD1, PICALM, MATR3, ZMYM2, ELP2

Decreased expression (100):
- PKM (pyruvate kinase M1/2)
- EGFR (epidermal growth factor receptor)
- PDE4D (phosphodiesterase 4D)
- SLC38A2 (solute carrier family 38 member 2)
- ENO2 (enolase 2)
- PTPRG (protein tyrosine phosphatase receptor type G)
- IFI16 (interferon gamma inducible protein 16)
- RPL35A (ribosomal protein L35a)
- CYB5B (cytochrome b5 type B)
- ZBTB20 (zinc finger and BTB domain containing 20)
- PRDX2 (peroxiredoxin 2)
- SCD (stearoyl-CoA desaturase)
- FOXP1 (forkhead box P1)
- EEF2 (eukaryotic translation elongation factor 2)
- ALDH1A2 (aldehyde dehydrogenase 1 family member A2)
- SPRY4 (sprouty RTK signaling antagonist 4)
- ARHGAP25 (Rho GTPase activating protein 25)
- ZMYND8 (zinc finger MYND-type containing 8)
- PDE7B (phosphodiesterase 7B)
- ACTG1 (actin gamma 1)
- BPTF (bromodomain PHD finger transcription factor)
- SHC1 (SHC adaptor protein 1)
- SLC7A11 (solute carrier family 7 member 11)
- ATP5F1B (ATP synthase F1 subunit beta)
- GLI3 (GLI family zinc finger 3)
- GAPDH (glyceraldehyde-3-phosphate dehydrogenase)
- PABPC1 (poly(A) binding protein cytoplasmic 1)
- LOC112694756 (uncharaterized LOC112694756)
- PFN1 (profilin 1)
- POTEF (POTE ankyrin domain family member F)
- RPL3 (ribosomal protein L3)
- RPS6 (ribosomal protein S6)
- YLPM1 (YLP motif containing 1)
- WARS1 (tryptophanyl-tRNA synthetase 1)
- CPED1 (cadherin like and PC-esterase domain containing 1)
- IRS1 (insulin receptor substrate 1)
- HEG1 (heart development protein with EGF like domains 1)
- GNB1 (G protein subunit beta 1)
- TXNRD1 (thioredoxin reductase 1)
- ONECUT2 (one cut homeobox 2)
- TACC2 (transforming acidic coiled-coil containing protein 2)
- SLC7A1 (solute carrier family 7 member 1)
- PRH1 (proline rich protein HaeIII subfamily 1)
- ZNF438 (zinc finger protein 438)
- PARP14 (poly(ADP-ribose) polymerase family member 14)
- CCND1 (cyclin D1)
- S100A4 (S100 calcium binding protein A4)
- PACS1 (phosphofurin acidic cluster sorting protein 1)
- GATAD2A (GATA zinc finger domain containing 2A)
- KIF5C (kinesin family member 5C)
- TMSB10 (thymosin beta 10)
- ETNK1 (ethanolamine kinase 1)
- HLA-B (major histocompatibility complex, class I, B)
- DDAH1 (dimethylarginine dimethylaminohydrolase 1)
- SETX (senataxin)
- FKBP10 (FKBP prolyl isomerase 10)
- EDRF1 (erythroid differentiation regulatory factor 1)
- TEAD1 (TEA domain transcription factor 1)
- PHLDA1 (pleckstrin homology like domain family A member 1)
- DOCK1 (dedicator of cytokinesis 1)
- DHFR (dihydrofolate reductase)
- BMP10 (bone morphogenetic protein 10)
- EEF1D (eukaryotic translation elongation factor 1 delta)
- INTS6 (integrator complex subunit 6)
- MIPOL1 (mirror-image polydactyly 1)
- MPP2 (MAGUK p55 scaffold protein 2)
- ASNS (asparagine synthetase (glutamine-hydrolyzing))
- FER1L6 (fer-1 like family member 6)
- NCEH1 (neutral cholesterol ester hydrolase 1)
- PARVA (parvin alpha)
- BRD4 (bromodomain containing 4)
- LOC102724023 (glutamine amidotransferase class 1 domain containing 3B)
- RNASE12 (ribonuclease A family member 12 (inactive))
- PRUNE2 (prune homolog 2 with BCH domain)
- RIGI (RNA sensor RIG-I)
- IARS1 (isoleucyl-tRNA synthetase 1)
- DPYD (dihydropyrimidine dehydrogenase)
- UBR4 (ubiquitin protein ligase E3 component n-recognin 4)
- ZC3HAV1 (zinc finger CCCH-type containing, antiviral 1)
- PHF14 (PHD finger protein 14)
- PLSCR1 (phospholipid scramblase 1)
- ZNHIT6 (zinc finger HIT-type containing 6)
- RPS14 (ribosomal protein S14)
- SLC9D1 (solute carrier family 9 member D1)
- RHOB (ras homolog family member B)
- LATS2 (large tumor suppressor kinase 2)
- PIWIL1 (piwi like RNA-mediated gene silencing 1)
- ARID5B (AT-rich interaction domain 5B)
- CORIN (corin, serine peptidase)
- RUNX1 (RUNX family transcription factor 1)
- GCLM (glutamate-cysteine ligase modifier subunit)
- FAM91A1 (family with sequence similarity 91 member A1)
- TSC22D1 (TSC22 domain family member 1)
- PKP4 (plakophilin 4)
- HECTD1 (HECT domain E3 ubiquitin protein ligase 1)
- HERC6 (HECT and RLD domain containing E3 ubiquitin protein ligase family member 6)
- CREB5 (cAMP responsive element binding protein 5)
- RPS11 (ribosomal protein S11)
- DOCK3 (dedicator of cytokinesis 3)
- GCNT1 (glucosaminyl (N-acetyl) transferase 1)
